estrogen_mouse_right lung from ovariectomized animals_GDS960_ligand:50
Mus musculus, Enrichr library Ligand Perturbations from GEO

Study: GDS960
Set type: genes differentially expressed after treatment with a ligand
Resource: http://www.ncbi.nlm.nih.gov/geo/

Up-regulated or higher (216):
1110059G10Rik, Tcim, Shfl, Morf4l1-ps1, Aamp, Abcd3, Acot1, Actr2, Adgre5, Ager, Agrn, Aldh1a1, Anxa1, Anxa11, Ap1m2, Ap2m1, Apex1, Aplnr, Appl2, Aqp1, Aqp5, Arglu1, Arl5a, Arl6ip5, Asah1,
AU021092, Bgn, Bpifa1, Bsg, Faap24, Cav1, Cbr2, Ccl6, Ccn2, Ccnl2, Cd200, Cd99, Cebpd, Cers2, Chchd2, Cln6, Cndp2, Cox6c, Cox7a2, Cox8a, Csf1r, Csnk1g2, Ctsc, Ctsd, Ctss,
Rtl8a, Ddit4, Dnajc12, Dnajc7, Drap1, Dstn, Dusp6, Ear12, Eef1a1, Egr1, Eif4a1, Errfi1, Ewsr1, Fam174b, Fasn, Fez2, Fhl1, Fis1, Ftl2-ps, Gimap4, Glul, Gm10268, Gm13430, GM19558, Gm2a,
Gm3150, Gm5526, Gm5805, Golga7, Gsn, Gstp1, Gyg1, H1f0, H2-D1, H3f3a, Hax1, Hba-a1, Hbb-b1, Hsd11b1, Hspa5, Ifi27l2a, Ifitm1, Ifitm3, Igfbp6, Igsf8, Inmt, Klf2, Lamp1, Laptm4a, Lilrb4a,
Lmo7, LOC100044627, LOC100503721, LOC100504949, LOC630855, Lst1, Ltf, Lyz2, Malat1, Mapk3, Tmt1a, Mfap4, Mgst1, Micos10, Muc1, Napsa, Ndufa1, Ndufa13, Ndufb11, Neat1, Nedd8, Npc2, Npm1, Nppa, Ear2,
Nxf1, Oat, Pdcd4, Pdpn, Per1, Pfn1, Pgk1, Phldb2, Pim3, Plac8, Pon1, Ppib, Prdx1, Psap, Ptprc, Rabac1, Rbbp4, Rbbp7, Rheb, Rpl10, Rpl10a, Rpl12, Rpl13a, Rpl17-ps10, Rpl17-ps9,
Rpl23, Rpl26, Rpl3, Rpl31-ps12, Rpl31-ps17, Rpl35a, Rpl36a, Rpl6, Rpl7, Rpl9, Rpn1, Rps14, Rps15, Rps18, Rps23, Rps25, Rps27a, Rps27l, Rps27rt, Rps29, Rps3a1, Rps4x, Rps6-ps4, S100a1, S100a8,
S100a9, Sat1, Scgb1a1, Selenof, Selenok, Selenop, Selenot, Selenow, Sftpa1, Sftpb, Sftpc, Shisa5, Skp1, Slc3a2, Snx3, Sod1, Sptan1, Srrm2, Srsf5, Stk10, Stk25, Sult1a1, Sun2, Tacc2, Taf10,
Tcap, Tecr, Tmbim1, Tmem176b, Tns2, Tpt1, Fam98a, Uba52, Ucp2, Uqcrb, Vamp8, Vdac3, Vps4b, Chchd2l2, Zmpste24, Zscan26

Down-regulated or lower (384):
1200015M12Rik, 1200016E24RIK, Arln, Atp5mj, 3930401B19Rik, Acaa1a, Acadm, Ace, Aco2, Actb, Actc1, Actg1, Actr1a, Actr3, Acvrl1, Adrb1, Akap12, Akr1b8, Alcam, Amotl2, Anxa3, Anxa5, Aplp2, App, Arf4,
Arhgdia, Arhgef1, Arid1a, Arl1, Atp2a2, Atp5f1b, Atp5mc3, Atp5pd, Atp5pf, Atp6ap1, Atp6ap2, Atp6v0c, Atp8a1, B2m, Bag3, BC031181, BC094435, Bccip, C3, Ca3, Calcrl, Calr, Capns1, Capzb, Caskin2,
Cbfb, Ccnd1, Ccnd3, Ccni, Cct2, Cd24a, Cd34, Cd47, Cd74, Cdc42, Cdc50a, Cdh1, Cdh5, Chi3l1, Chmp1a, Chmp5, Cited2, Cldn5, Clic4, Cltc, Cnih1, Col1a1, Col1a2, Col3a1, Col4a1,
Col4a2, Col6a1, Copa, Cox4i1, Crim1, Crip2, Crlf1, Csde1, Cst3, Ctnnd1, Cxcl15, Cyb561, Cyb5a, Cyb5r3, Cyfip1, Cygb, Cyp1a1, Cyth3, Dag1, Dap, Dapk1, Dcn, Ddb1, Ddx3x, Dnaja1,
Dynll1, Dynlrb1, E430024C06RIK, Ece1, Ecm1, Edn1, Eif2s3x, Eif3a, Eif3f, Eif3i, Eif4a2, Eif4h, Eif5, Eln, Emg1, Emp2, Ep400, Epas1, Erdr1x, Ero1a, Etfa, Ets2, Ezr, Fermt2, Fgf1,
Fkbp5, Fmo2, Fn1, Fnta, Gapdh, Gas6, Gbp7, Ghitm, Rps18-ps6, Gm10335, Gm12481, Gm12508, Gm6402, Gm6788, Gnb2, Got2, Gpank1, Gpr108, Gpx3, Gsk3a, Gucy1a1, Gucy1b1, H2-Aa, H2-Eb1, H2-Q6,
H2-T23, H3f3b, Hectd1, Hipk3, Hmgn1, Hnrnpa3, Hnrnpf, Hnrnpul1, Hopx, Hoxa5, Hp, Hpcal1, Hpgd, Hsp90aa1, Hsp90ab1, Hsp90b1, Hspa8, Hspd1, Ifi205, Igkv6-23, Igtp, Impdh1, Irf1, Irgm1, Irx3,
Itga3, Itga6, Itga8, Itm2c, Kdr, Kit, Klf3, Klf6, Klhl5, Lcn2, Ldb2, Lgmn, Loxl1, Lpcat1, Lrp10, Lrrc58, Ltbp4, Ly6c1, Ly6a, Lyn, M6pr, Macf1, Mal2, Map2k1, Map7d1,
Marchf7, Mat2b, Mbnl1, Mcfd2, Mdh2, Mfap3, Mgp, Mlec, Mob1a, Morf4l2, Msn, Mt2, Muc5b, Mxra8, Myadm, Myl12b, Myl9, Mylip, Myo1c, Myzap, Nab1, Ndufa11, Ndufb8, Nedd4, Nherf2,
Nol6, Nsfl1c, Nudt21, Ogdh, Osbpl2, P4hb, Pabpc1, Pakap, Pard6g, Pbrm1, Pcnp, Pcolce2, Pdcd5, Pdgfrb, Pdlim2, Pea15a, Pecam1, Phc2, Picalm, Plpp3, Plvap, Plxna2, Pmp22, Podxl, Ppia,
Ppt2, Prdx6, Prkar1a, Prx, Psma2, Psmb5, Psmb7, Psmb9, Psmc2, Pten, Ptgis, Ptma, Ptp4a2, Ptprb, Ptprf, Ptprm, Rab10, Rab11b, Rac1, Ralbp1, Ramp2, Rasip1, Rbms1, Reck, Rela,
Retnla, Rhoj, Rnasek, Rock2, Rpl14, Rpl23a, Rpl24, Rpl27a, Rpl28, Rpl38, Rpl8, Rplp0, Rplp2, Rps10, Rps12, Rps17, Rps19, Rps21, Rps3, Rps5, Rps6-ps2, S100a11, Saraf, Sash1, Scd2,
Scgb3a1, Scgb3a2, Scn7a, Sdcbp, Sec24c, Selenbp1, Sema3c, Senp3, Set, Setd3, Ski, Slc25a3, Slc61a1, Smad6, Smad7, Smpd1, Snrpb, Snx17, Sox18, Sox7, Spint2, Spop, Ssr3, Stard8, Stx12,
Stx7, Tagln, Tapbp, Tbx2, Tbx5, Tceal9, Tcf12, Tcf21, Tcl1b3, Tcn2, Tcp1, Tdg, Tecpr1, Tgtp1, Thbd, Timp2, Timp3, Tkt, Tmbim4, Tmbim6, Tmcc2, Tmem184b, Tmod3, Tmsb4x, Tns1,
Tprg1l, Triobp, Tspan13, Tspan7, Tspan9, Tst, Txnip, Uba1, Ubald2, Ubc, Ube2d3, Ube2s, Ugdh, Uqcc2, Uqcrh, Vasp, Vcl, Vcp, Vdac2, Vegfa, Vim, Vps28, Vwf, Wdr1, Wsb1,
Xbp1, Xdh, Xist, Ybx1, Ywhae, Ywhah, Ywhaq, Zdhhc8, Zfp36l1
